Cell-essential genes in NCI-H1944
Homo sapiens, BioGRID ORCS

Genes with a Scaled Bayesian Factor (BF) greater than 0 were identified as fitness genes (hits) for this cell line in this CRISPR screen. The modified BAGEL analysis computed gene-level BFs by the sgRNAs by averaging them instead of summing them. A 5% FDR threshold was used.

Cells: NCI-H1944 (Lung Cancer Cell Line)
Setup: Timecourse, 14 Days
Phenotype: cell proliferation
Library: Human CRISPR Library v.1.1 (CRISPRn, knockout, Cas9)
Format: Pool, negative selection
Genes scored: 17995
Analysis: BAGEL
Hit criterion: Score.1 (Bayes Factor) > 0.0
Study: Behan FM (2019), PMID 30971826

Hits (1471):
VCP, UBL5, SPC24, SNRPG, SNRPE, SNRPA1, SF3B5, SF1, RPS8, RPS4X, RPS3, RPS28, RPS21, RPS20, RPS18, RPS15A, RPS12, RPS11, RPL6, RPL37A, RPL34, RPL30, RPL23, RPL21, RPL19,
RPL18A, RPL15, RPL13, RGPD6, RAN, PSMA6, POLR2K, POLR2B, POLD1, PHB2, NPIPA5, SNU13, LCE1E, H2BC15, H2BC7, H2BC3, FAM86B1, EEF2, DYNC1I2, DTL, DDX56, CDC16, BCL2L2-PABPN1, ALG1L1P, POLR2A,
TOP2A, CENPW, FAU, CDC27, PRELID3B, ANAPC10, VCY, WDR33, RPA3, RPL5, DHDDS, RBX1, SNRPD3, SRSF2, PSMA7, RPL8, RPL3, IMP3, THOC2, ABCE1, ATP6V1A, RPS19, LSM7, XAB2, RRM1,
POLR3A, POLR3B, DARS1, EIF1AX, SF3B6, ATP6V0C, SEC61A1, DTYMK, PSMA5, YARS1, CENPM, SRSF3, NUF2, ALG2, KIF11, RBMX, SMU1, TIMM13, UFD1, EIF3F, SNRPF, UBA52, MYC, ARL2, GTPBP4,
RPL27A, RPL36A, PRPF38A, AURKB, LUC7L3, RPA2, ACTR10, MED6, KIF18A, CARS1, PHF5A, ACTR2, RPLP1, RPS7, OGT, MED11, PRELID1, CCT6A, UBE2I, NSF, DAD1, ATP6V0D1, PSMD3, UBE2D3, HNRNPK,
VPS25, NPLOC4, XRCC6, DBR1, POLR2C, RPL11, HSPA9, WDR75, SBDS, PSMB3, LSM4, BCL2L1, YJU2, SF3B3, SARS1, NARS1, RANGAP1, DYNLRB1, RPS14, SART3, HNRNPL, INTS11, PSMC3, CENATAC, POLR1F,
CCT4, PLK1, NOP58, GSPT1, RPL36, SNRPD1, PSMA3, KIF23, MCM2, EEF1A1, SRSF7, RPS23, GPN2, TUBB, PSMC4, CRNKL1, COPB2, COPB1, ERH, TUBA1C, CPSF3, GINS1, RPF2, INTS6, RPS27A,
NUTF2, PSMD6, ORC6, PSMA2, PSMB6, SPOUT1, FARSB, CDT1, SF3A3, ATR, PDCD7, ANAPC1, POLR2E, CENPK, CDC23, MED31, PSMD11, RRN3, LAS1L, RUVBL2, GARS1, PCYT1A, CNOT3, IGBP1, RPS13,
PUF60, LONP1, PFDN6, RPL4, PRPF19, TSR2, RACK1, CDC5L, PPWD1, NAA50, KARS1, CHEK1, TBCD, SRP19, LSM5, SRBD1, VARS1, PHB1, RPL32, NCBP2, TRA2B, SPDL1, ELL, TICRR, SPC25,
LTO1, PSMA1, RPL10A, LSM2, PCNA, POLR2F, CHMP2A, EIF4A3, EIF4A1, PSMG4, NOP16, TRAPPC3, CTDP1, ATP2A2, RPL17, TYMS, CSNK1A1, RPL26, UBB, CSE1L, ZPR1, PYROXD1, USP7, RPSA, RPL7,
RPS15, RPL31, ZNHIT2, MAK16, CAPZB, SNRNP200, TOPBP1, WDHD1, DDX47, TERF1, U2AF1, POLR2G, TUBG1, WDR43, GINS4, UBE2M, RINT1, KRTAP5-10, MARS1, SACM1L, TAF6, TXNL4B, PPIA, RPA1, TUBGCP4,
BIRC5, DHX9, SS18L2, INTS9, HAUS1, MCM7, XPO1, EIF3B, CDK1, RBM25, ELOB, PSMB2, KIN, SUPT16H, GPN1, TRMT112, ATP5F1D, GTF2A2, CCNK, PMF1, DUT, RHEB, RPL7A, VMP1, NIFK,
CHMP6, EFTUD2, CIAO3, QARS1, ATP6V1B2, SSU72, KRT81, RBM14, PSMB5, SUPT6H, PHAX, MED4, THG1L, ESPL1, RPAP1, PMPCA, LARS1, AARS1, DDX54, GTF2E1, PGAM4, DNAJA3, EIF2B4, UTP15, BCAS2,
ARF4, PCBP2, MFAP1, MCM3AP, CDC37, SNAPC3, PLGLB2, CDC26, ILF3, GPKOW, EIF1, RBBP6, ANKLE2, SEC61G, ISCU, SOD1, NIP7, SRSF1, NEDD8, EIF4E, HAUS6, NUBP1, SNRNP27, DHX15, GINS2,
PSMC6, RPS6, TINF2, RPL38, THOC3, SLU7, SRP54, MAD2L2, RAD51C, COPS2, PRPF40A, PAFAH1B1, WDR18, UTP4, TCP1, NAT10, INTS2, MAD2L1, DDX21, PSMB4, DKC1, PSMB7, DHX37, NUP160, NUS1,
ERCC3, CHMP7, HAUS8, BUB3, YRDC, TOP3A, PRPF4, RHOQ, SKA1, UTP20, COPA, SFPQ, USPL1, MDN1, SPCS3, ACTL6A, WDR3, H2BC9, EIF2S3, PAM16, IL9R, ZBTB35, LSM3, EPRS1, CHAF1B,
PMF1-BGLAP, SF3B2, SNUPN, DHFR, MFN2, PNO1, POLR2D, PAK1IP1, SAMM50, EXOSC9, PCBP1, SMC3, COPS6, EIF2B5, SMARCA2, HMGCS1, BRF2, ARPC4, RCL1, DCTN4, EIF2B3, MED27, GTF2F1, CKAP5, PRPF31,
DDX20, RPL35A, DDX18, DDB1, MRPL34, PLK4, TOP1, CCT8, GTF2B, RPL14, U2SURP, NOP56, TMED10, RPP38, NAA38, SNRPB, PNPT1, TTC27, RBM17, GNB1L, TRNT1, BRD4, EFL1, CDC20, USP5,
DDX49, ANAPC4, EXOSC6, UTP6, USP39, FCF1, POLR2L, CENPT, CDC123, VCX2, UROD, RABGGTB, FARSA, TARS1, CDK9, POTEM, EIF3I, GGPS1, RPLP0, GBF1, PPP2R2A, RPS5, PRMT1, EWSR1, TNPO3,
TUBA1B, BUD23, PWP2, DONSON, GNL3L, DDX39B, UPF1, TFDP1, ZNF335, ATP5F1A, USP17L5, SMNDC1, HEATR1, EIF3A, ATP6V1G1, RRM2, EEF1B2, CCT3, ADRM1, RSL24D1, PSMG3, FDPS, ZNG1A, EIF3D, SMC6,
PRPF38B, AHCTF1, CENPN, SMC5, AAMP, MED28, RRP12, CDC7, PRC1, PDPK1, RNPC3, TTC1, WDR12, EIF6, PRAMEF5, CIAO2B, TXNL4A, POLE, RFC5, ATP5PO, DNAJC11, NSA2, DYNC1H1, NUP88, PPP1R11,
GRPEL1, DIMT1, CCNH, AFG3L2, PREB, WARS1, RPS9, NOL10, LCE1F, CCNA2, HJURP, PSMD14, DDOST, SF3A2, PPP4C, PSMD2, AQR, DHX16, TRIAP1, MAD2L1BP, RASA4, PRR13, POLE2, RAD51, TUT1,
GNL3, KAT8, RPL12, HTATSF1, TBCB, NAA20, FIP1L1, ELP4, NSL1, PKMYT1, CHAF1A, YBX1, COPS5, KPNB1, BRF1, HAUS4, GTF2H1, NDC80, SYF2, POLR2H, RNGTT, RSL1D1, HCFC1, XRCC5, TRAPPC8,
GUK1, EAPP, CENPA, EIF2B2, RIOK1, MIS12, H2AC14, FNTB, MTREX, PSMA4, CHCHD4, SMC4, PNN, CCDC86, EXOSC7, PRPF8, MBTPS2, SUPV3L1, H2BC4, ALG14, NPM1, XRN2, SNF8, SIN3A, TUBGCP3,
MCM6, NUDT21, MCM5, RPAP2, SGO1, TAF1, NOL6, SENP6, RPL13A, RBBP8, HAUS7, POLA2, EIF5, NEDD1, USP36, TSR1, ARMC7, SDAD1, RPL27, SF3A1, CRLS1, SAP30BP, DCLRE1B, UPF2, SNRPD2,
ATP6V1C1, TARDBP, CDC45, IPO13, UBTF, PES1, ATP5F1C, HUS1, ALG11, RPL23A, ILF2, LSG1, CDK11A, EIF2S2, RNF168, KRTAP9-4, PTBP1, NRBP1, UXT, RNF113A, WDR46, H2BC13, CLNS1A, SMC1A, CHERP,
NRF1, ALG1, PFDN2, TRAPPC1, GEMIN4, RAC1, LTV1, ANAPC2, AKIRIN2, TAF10, NOL9, SLC35B1, GAK, CRKL, RPN2, DSN1, ETF1, SNRNP70, FDFT1, NOM1, SDE2, NOB1, SEC13, FAM32A, ZRSR2,
VEZT, MAT2A, RUVBL1, TRAPPC5, MPHOSPH10, CENPC, RPS24, RNF20, DHX33, TUBGCP2, PABPN1, DCTN3, GABPB1, VIRMA, UBE2S, INTS4, RFC3, CSTF3, SUPT5H, RRP9, MED22, RPL7L1, UBA1, DCTN5, SYMPK,
RABGGTA, CRIPTO, 729574, ATP6AP1, RPL18, POLD3, SPCS2, KRTAP5-6, SSRP1, TBCA, NCBP1, SNAPC4, NUP133, CCT7, PSMD13, RRP1, THOC5, DDX11, CFAP298, WDR82, RBM5, RPAIN, PPP2R5E, WDR70, PFDN1,
HAUS2, TFIP11, ERCC2, TRIM49D1, TUBGCP6, SNAPC1, ATP6V1E1, GNL2, CINP, NAPA, POLR2I, TBC1D3F, PRAMEF6, HSPA5, DDX10, COPG1, NPAT, AK6, ZBTB17, NUDC, MMS19, FASN, MAX, POLR1C, CTCF,
CPSF2, YAE1, SRRT, EIF2S1, GTF2H2C, EIF3CL, TRRAP, ERVW-1, GMPS, CENPI, EXOSC2, DR1, CENPO, MBTPS1, IFITM3, POP7, CIP2A, CRCP, SMARCE1, POLR3F, KRTAP9-6, PPP1R8, TSG101, PRAC1, GTF2F2,
RFC4, DHX36, MCM3, PPIL4, MASTL, INO80, SYS1, DNAJC17, WDR25, KANSL2, PPP1R10, TOMM22, PPIL2, KRR1, RARS1, RRP7A, SRP68, SRCAP, ZNF407, UBE2N, POP5, SINHCAF, POMP, HAUS3, UBE2C,
DMAP1, YKT6, CYCS, SCFD1, GEMIN5, ESS2, ADSL, RRS1, GGTLC2, ATP6V1D, COPZ1, HARS1, GPS1, TUBGCP5, GEMIN6, EIF3M, EEF1G, DHFR2, RBM22, ZMAT5, MED17, RPL35, ISY1-RAB43, GTF2A1, TANGO6,
COG1, ELP1, PPP1R7, PCF11, NVL, VPS13D, SNW1, WNK1, TRAPPC11, ABCF1, NRDE2, SUZ12, RPLP2, POLD2, KRT8, BNIP1, PSMD4, MRTO4, INTS8, PDSS1, EXOSC3, AIFM1, RPS10, TIMELESS, CDK7,
VHL, CWC22, MED16, NOP14, NCAPD3, DSCR4, ICE1, MED12, RPE, NDOR1, TIMM9, HNRNPC, NUP155, H3C8, RABL2A, ACTR1A, BMS1, BUB1, FNTA, HNRNPM, ALYREF, RPTOR, PISD, FECH, CDC73,
SRFBP1, TAF1B, IFNL2, SGO2, CEBPZ, ELOC, POLR1B, ARCN1, IMPDH2, RIOK2, U2AF2, SEM1, SF3B4, HSD17B12, NUDT4, NCAPG2, GMPPB, SNAPC5, HAUS5, NDUFB9, TSEN2, NKAP, MZT1, HMGCR, HSPA8,
ATP5MG, USP8, H2AC16, RAMAC, POLR3H, RTF2, SLC7A6OS, MED30, NCAPH2, RPF1, TP53RK, MVD, LSM11, ISY1, ATRIP, BTAF1, XCL1, DHX8, DNAJC9, CENPL, KDM1A, RAD9A, PDRG1, ACTR3, RPS25,
ING3, TPT1, UTP25, CDC6, NHP2, NDUFS2, POLA1, MSMO1, BCCIP, NUCLEOLIN, COQ4, SSX3, DCTN2, MCTS1, ISG20L2, CCNC, COX17, NOP10, TMEM183A, ATP6AP2, DDX41, DEXI, NMD3, GINS3, RNPS1,
KRTAP5-11, ZNF207, PRPF6, CTAGE9, FSAF1, NLE1, PSMD1, SEC63, ELP2, HIRA, MEPCE, URB1, RBBP5, MRPS21, NDUFA8, H3-4, EIF3C, SLC39A7, SLBP, ARFRP1, LSM6, PWP1, MTOR, GABPA, SRP9,
OPA1, LRPPRC, DUXA, WDR36, BCL2L12, METAP1, THOC7, EIF4G2, RMP64, DEFB103B, LETM1, ELP3, MARS2, ELF2, MMS22L, LDHA, HGS, SRSF10, ZNF705D, NDUFC2-KCTD14, KATNB1, INTS5, RPS16, DGCR8, PSMC1,
CLSPN, TOE1, SKA2, POLR1A, TTF1, TSC22D2, RPL24, UQCRFS1, ZCCHC9, AFG2B, GOLGA6A, NDUFB7, FBXO5, MED9, MRPL17, SNRNP35, GTF3C1, HNRNPU, PPP2R1A, CTNNBL1, TCP11X2, FDX2, COMMD3, RCC1, MAGED4,
YWHAE, NOPCHAP1, TMA16, POLR3E, HSPE1, TFAM, NOL7, RPP30, DDX5, SGF29, VPS18, CTAG1B, PIK3R4, UBAP1, DDX27, PCID2, ATP6V1F, GEMIN8, KANSL3, DPH3, CCT2, PRR23D1, STAG1, MCM4, NUFIP1,
RACGAP1, POTEG, TPX2, THOC1, FAM204A, ATP5PF, GTF3C2, TRAPPC2, OSBP, PLRG1, TOMM40, RMP24, MDM4, RAE1, TTK, INTS3, SFSWAP, H3C14, MED20, UBE2V1, GPN3, BUD13, RGPD2, PNMA6A, BUD31,
EXOSC4, NXF2, MRPL4, UTP11, SNRNP40, TMEM258, WDR7, PPP1CB, STX18, ATP6V1H, SLC25A38, DBF4, SLC25A5, GRB2, RAD1, ANAPC15, MED26, NUP98, NDUFA13, MED14, ZNF830, AATF, INTS15, VPS37A, NDE1,
WAC, SRSF6, POLR3C, CACTIN, POP1, RFT1, UTP14A, CIAO1, SCGB1C1, KRTAP5-1, TRIR, MRPS18A, ACLY, MATR3, ICE2, COPE, PPAN, PSG2, CTR9, SLC25A26, CLTC, SEH1L, TAF1C, ANKRD49, POTEJ,
PRPF18, ADSS2, CDCA5, LIG1, MICOS10, DYNC1LI1, LSM10, CXXC1, DDX24, UBA5, MRPL41, FKBPL, WEE1, CDK12, FKBP1A, DDX46, CCDC59, NGDN, SNRPA, TELO2, GOSR2, CNOT1, RRP36, NCAPG, SOCS3,
MED18, COG3, IMP4, RTEL1, CIAPIN1, SUGP1, H2AC15, CCNL1, ZNG1C, ANAPC5, CDK4, HMGA1, INO80B, BORA, RBMXL1, KRABD4, SIGLEC11, CIT, IGLON5, INTS12, AIFM2, BOLA3, NOC2L, COPS8, SRPRA,
SKIC8, AFG2A, BRIX1, TCERG1, USE1, NUP85, NUTM2F, ECT2, MRPL35, NELFB, NDUFB4, PPP4R2, KANSL1, SLC33A1, PDCD6IP, DROSHA, MTBP, MRGBP, URI1, OTOP1, MED15, CHTF8, GEMIN7, LCE1A, ARPC2,
KRT86, MRPL38, CENPQ, NMT1, GGTLC1, PSMD12, H2AJ, NELFCD, CENPU, WTAP, DPY30, ZCRB1, MRPL28, NOP9, RPP14, NUP205, RTRAF, YPEL5, NUP214, SMC2, MRPL37, MYBBP1A, GRWD1, TTI2, YJU2B,
CTU1, VPS16, ARPP19, QRSL1, NUMA1, VCX, KRTAP9-7, SSX2, ARPC3, DENR, RTF1, USP10, CHCHD3, AK4, EBNA1BP2, CIAO2A, MED21, VTI1B, WDR5, MCMBP, EIF5B, XRCC3, SLC9B1, BANP, CHMP5,
RPAP3, TAF8, ORC1, RRAGA, PRP4K, STIL, ELAC2, TPI1, NUBP2, H2AC17, KLF5, GTF2H2, YTHDC1, CMC1, USP37, SPRR1B, ATP1A1, MIS18BP1, RPS19BP1, POU5F1, ATG9A, YY1, IFNA4, SKP2, PGS1,
METAP2, NUP153, VCF2, LCMT1, SNRPB2, PPA1, KRTAP10-9, RPL37, TRIP13, TEKT4, DRD5, PRPF3, DNAJB6, CSTF1, SAFB, ATP6V0B, KRTAP21-1, POU2F1, SUPT4H1, IPO11, DYNLL1, ANAPC11, MRPL14, GTF2E2, REV1,
XAGE3, INTS14, OIP5, PYURF, PPIE, ISCA2, KRAS, LIN9, GTF2H5, AMD1, TEX10, ALG13, NSMCE3, SURF6, MRPL55, ATMIN, E4F1, CENPE, NELFA, HINFP, MNAT1, INTS10, GFER, RFC2, NDUFAF4,
SHQ1, RARS2, EGR2, RPL22, SERBP1, RNF41, ZC3H10, ACTR6, TUBA3D, SDHC, CENPH, PELP1, FUBP1, YWHAZ, DSTN, IDI1, RAD17, DHX38, TTI1, ABT1, LIMS3, MED7, ADH5, CCDC12, ZC3H8,
RTTN, XRCC2, CEP85, ACTR3C, KRTAP4-11, SSX1, CLASRP, IST1, SPRTN, HDAC3, AURKA, SVBP, MCRS1, TIMM10, GPR61, HSPD1, MRPS35, POT1, CHMP3, RPP21, MRPS5, RNMT, LCE2C, PSMC2, BTF3,
PIK3C3, NAA15, TTC4, MT1E, EIF4G1, UBA2, GOT2, PSME3, NCAPH, DNTTIP2, DYRK1A, KRTAP5-8, IMMT, YARS2, DDX17, SMS, MED24, HEPN1, CD3D, NOL12, DDX23, PAXBP1, YIPF3, C12orf75, TRAIP,
SCD, H2AB1, CCDC174, THAP5, PTP4A1, SASS6, UBE2NL, AKTIP, NUDCD3, ARMC5, NBAS, EHMT2, UFC1, RWDD4, LGALS9, TAS2R46, DAP3, DAXX, NHERF4, CLP1, BET1, CDC40, DPPA3, NUP43, FRG1,
NDUFAB1, CNOT2, LCE2A, TUBB4B, ATXN10, RSPH9, COG4, H2AB3, EEF2KMT, KAT5, SNAPC2, CDAN1, LYRM4, TUFM, ARHGAP11A, TRMT5, PSMF1, BCLAF1, KLRC2, RBM28, CDK2, KCNJ9, SHOC2, SUMO1, CCAR1,
MRPS17, MED1, TIMM29, CMPK1, SMG6, IARS1, SON, CTU2, MTPAP, CLEC18B, ATAD5, MCM10, PPAT, COMMD4, H2BC6, INTS7, GADD45GIP1, USP17L10, RBM6, ACTR8, TAF7
